CPC003 HA1E 24H-ag 555-10.0
Homo sapiens, Enrichr library LINCS L1000 Chem Pert

Set type: genes differentially expressed after treatment with a drug or compound
Resource: https://clue.io/

Up-regulated or higher (76):
- GUF1 (GTP binding elongation factor GUF1)
- CDC42EP1 (CDC42 effector protein 1)
- PAX4 (paired box 4)
- IFT81 (intraflagellar transport 81)
- AASS (aminoadipate-semialdehyde synthase)
- NEMP1 (nuclear envelope integral membrane protein 1)
- PPP1CA (protein phosphatase 1 catalytic subunit alpha)
- SYNRG (synergin gamma)
- FRMPD4 (FERM and PDZ domain containing 4)
- SYTL2 (synaptotagmin like 2)
- ADRA1A (adrenoceptor alpha 1A)
- BEX4 (brain expressed X-linked 4)
- LIG3 (DNA ligase 3)
- CRBN (cereblon)
- COLGALT2 (collagen beta(1-O)galactosyltransferase 2)
- DYNC1LI2 (dynein cytoplasmic 1 light intermediate chain 2)
- TBX10 (T-box transcription factor 10)
- TAPBPL (TAP binding protein like)
- OGT (O-linked N-acetylglucosamine (GlcNAc) transferase)
- KIAA0894
- ITSN1 (intersectin 1)
- GULP1 (GULP PTB domain containing engulfment adaptor 1)
- NR3C1 (nuclear receptor subfamily 3 group C member 1)
- CEP76 (centrosomal protein 76)
- MAPK14 (mitogen-activated protein kinase 14)
- TANK (TRAF family member associated NFKB activator)
- NPR2 (natriuretic peptide receptor 2)
- CASKIN2 (CASK interacting protein 2)
- IGHMBP2 (immunoglobulin mu DNA binding protein 2)
- TDRD3 (tudor domain containing 3)
- CMAS (cytidine monophosphate N-acetylneuraminic acid synthetase)
- ARHGAP26 (Rho GTPase activating protein 26)
- FLJ42627 (uncharacterized LOC645644)
- ACO2 (aconitase 2)
- PTK2B (protein tyrosine kinase 2 beta)
- C1orf56 (chromosome 1 open reading frame 56)
- ASRGL1 (asparaginase and isoaspartyl peptidase 1)
- MVB12B (multivesicular body subunit 12B)
- TGFBR2 (transforming growth factor beta receptor 2)
- NTRK2 (neurotrophic receptor tyrosine kinase 2)
- PRPF18 (pre-mRNA processing factor 18)
- PHC1 (polyhomeotic homolog 1)
- ADH5 (alcohol dehydrogenase 5 (class III), chi polypeptide)
- CREB1 (cAMP responsive element binding protein 1)
- BMP1 (bone morphogenetic protein 1)
- LHX1 (LIM homeobox 1)
- CYP2W1 (cytochrome P450 family 2 subfamily W member 1)
- ZNF33B (zinc finger protein 33B)
- PHKA1 (phosphorylase kinase regulatory subunit alpha 1)
- OSBPL7 (oxysterol binding protein like 7)
- C19orf53 (chromosome 19 open reading frame 53)
- PTMA (prothymosin alpha)
- USP15 (ubiquitin specific peptidase 15)
- NPDC1 (neural proliferation, differentiation and control 1)
- CCKAR (cholecystokinin A receptor)
- WASHC3 (WASH complex subunit 3)
- PLCE1 (phospholipase C epsilon 1)
- FZD9 (frizzled class receptor 9)
- AIF1 (allograft inflammatory factor 1)
- CPD (carboxypeptidase D)
- EID1 (EP300 interacting inhibitor of differentiation 1)
- IFT122 (intraflagellar transport 122)
- SLC27A3 (solute carrier family 27 member 3)
- PLEKHH3 (pleckstrin homology, MyTH4 and FERM domain containing H3)
- HMOX1 (heme oxygenase 1)
- TJAP1 (tight junction associated protein 1)
- CLIP1 (CAP-Gly domain containing linker protein 1)
- ACTL7A (actin like 7A)
- ABCC6 (ATP binding cassette subfamily C member 6)
- TCP11L1 (t-complex 11 like 1)
- IGFBP1 (insulin like growth factor binding protein 1)
- ABCA4 (ATP binding cassette subfamily A member 4)
- PKLR (pyruvate kinase L/R)
- JMJD7 (jumonji domain containing 7)
- HHLA1 (HHLA1 neighbor of OC90)
- IL16 (interleukin 16)

Down-regulated or lower (70):
- ACSBG1 (acyl-CoA synthetase bubblegum family member 1)
- ACTL8 (actin like 8)
- ADAMTS2 (ADAM metallopeptidase with thrombospondin type 1 motif 2)
- AKIRIN2-AS1
- ALDH7A1 (aldehyde dehydrogenase 7 family member A1)
- ANGEL2 (angel homolog 2)
- ANKRD36BP2 (ankyrin repeat domain 36B pseudogene 2)
- APOE (apolipoprotein E)
- ARHGAP28 (Rho GTPase activating protein 28)
- ARID1A (AT-rich interaction domain 1A)
- ASIC2 (acid sensing ion channel subunit 2)
- ATF4 (activating transcription factor 4)
- ATP6V1D (ATPase H+ transporting V1 subunit D)
- ATP7A (ATPase copper transporting alpha)
- ATXN2L (ataxin 2 like)
- BABAM2 (BRISC and BRCA1 A complex member 2)
- BCAT1 (branched chain amino acid transaminase 1)
- BCL7A (BAF chromatin remodeling complex subunit BCL7A)
- BLNK (B cell linker)
- BLOC1S1 (biogenesis of lysosomal organelles complex 1 subunit 1)
- CA1 (carbonic anhydrase 1)
- CA12 (carbonic anhydrase 12)
- CAPRIN2 (caprin family member 2)
- CCDC33 (coiled-coil domain containing 33)
- CCDC40 (coiled-coil domain 40 molecular ruler complex subunit)
- CCL18 (C-C motif chemokine ligand 18)
- CCL19 (C-C motif chemokine ligand 19)
- CCL5 (C-C motif chemokine ligand 5)
- CCR9 (C-C motif chemokine receptor 9)
- CDH2 (cadherin 2)
- CDK17 (cyclin dependent kinase 17)
- CSN1S1 (casein alpha s1)
- CYP2A7 (cytochrome P450 family 2 subfamily A member 7)
- DAXX (death domain associated protein)
- DDX52 (DExD-box helicase 52)
- DEPDC5 (DEP domain containing 5, GATOR1 subcomplex subunit)
- DHRS12 (dehydrogenase/reductase 12)
- DLGAP1 (DLG associated protein 1)
- DMP1 (dentin matrix acidic phosphoprotein 1)
- EDF1 (endothelial differentiation related factor 1)
- EHMT1 (euchromatic histone lysine methyltransferase 1)
- EI24 (EI24 autophagy associated transmembrane protein)
- EIF2B3 (eukaryotic translation initiation factor 2B subunit gamma)
- EPB41L2 (erythrocyte membrane protein band 4.1 like 2)
- ESRRA (estrogen related receptor alpha)
- ETHE1 (ETHE1 persulfide dioxygenase)
- FDFT1 (farnesyl-diphosphate farnesyltransferase 1)
- GALC (galactosylceramidase)
- GMNN (geminin DNA replication inhibitor)
- GNAI3 (G protein subunit alpha i3)
- GNB5 (G protein subunit beta 5)
- GP2 (glycoprotein 2)
- HCG4 (HLA complex group 4)
- HCN2 (hyperpolarization activated cyclic nucleotide gated potassium and sodium channel 2)
- HLF (HLF transcription factor, PAR bZIP family member)
- HLTF (helicase like transcription factor)
- NAXD (NAD(P)HX dehydratase)
- NEU2 (neuraminidase 2)
- NOSIP (nitric oxide synthase interacting protein)
- NPC1 (NPC intracellular cholesterol transporter 1)
- NRIP1 (nuclear receptor interacting protein 1)
- ODR4 (odr-4 GPCR localization factor homolog)
- P4HA2 (prolyl 4-hydroxylase subunit alpha 2)
- PPIL2 (peptidylprolyl isomerase like 2)
- PRKAR1B (protein kinase cAMP-dependent type I regulatory subunit beta)
- QTMAN (queuosine-tRNA mannosyltransferase)
- SBSPON (somatomedin B and thrombospondin type 1 domain containing)
- XBP1 (X-box binding protein 1)
- ZNF443 (zinc finger protein 443)
- ZNF593 (zinc finger protein 593)
